# POLM

Organism: Homo sapiens
Source: Harmonizome dataset CM4AI KOLF21J CRISPRi Gene Perturbation Atlas
Set type: gene perturbation
Association: gene-gene perturbation associations by differential expression of gene A following perturbation of gene B
Measurement: gene expression by RNA-seq

polymerase (DNA directed), mu.  (NCBI Entrez Gene Database, 27434)

Increased expression (245):
MRC1, NSG2, OC90, SPAG4, SYCE3, PHOSPHO1, LRRTM2, CNTNAP4, DRD4, LGSN, GFAP, ICAM1, DNAJC28, CHRNA6, ARMC12, BNIP5, HLA-G, GNA15, MZB1, VWC2L, DRC7, SPN, PLEKHG7, LTBP2, SPOCK2,
HRH4, TMPRSS11F, NOD2, SLC4A9, SLC26A4, SLC26A1, PON1, CELF3, TRIM10, SCGB3A1, IL22RA1, AADACL2, SOWAHB, PNMA5, MPP4, RTP3, PRDM1, CFAP53, STEAP4, NR4A2, FGF9, PAX4, SLC37A2, TMEM200C, KCNJ9,
SP7, SLC39A4, TRPV6, PTGER2, MS4A14, TMEM89, HBM, PASD1, LRTM3, CFAP157, ANGPTL8, CCDC9B, ALDOB, ADGRG3, ELOVL3, DNAAF1, SPATA31C1, APOBEC3A, CBY2, ODAPH, CCDC197, COXFA4L3, LY6S, ANKRD42-DT, MDFIC2,
GREP1, TMEM238L, H3C3, MYMK, LY6L, ADRB1, SLC25A2, DYNAP, MAL, MAG, VSX2, IRF5, HDC, GRXCR1, FPR3, PRB1, NTRK2, C3orf80, C1orf162, TLR9, PNPLA1, ZAR1L, GPR132, ALG10B, CCR9,
SLC12A3, C1QTNF9, TPTE, AWAT1, SRPX2, CACNG3, SMIM23, KLK5, MUC7, KLHL6, EFCAB9, KRT12, TPPP3, SLC36A3, BOLL, B4GALNT1, KMO, VAV1, DLX2, ABHD1, LYZ, SUN3, CCDC154, FNDC8, NANOGNB,
CLEC4G, OR2V2, VNN2, DRD2, SPATA31A1, KCNF1, EVPLL, P2RY13, KLHL1, RSPH10B2, ADGRA1, VWA3A, MRGPRE, CLIC5, PLGLB2, SLC38A8, MSLN, TEX35, SRD5A2, TMEM88, C11orf42, LHB, ADRA1B, CEACAM21, GPR179,
IL33, ANGPTL3, ESPNL, CASQ1, PDK4, SMPD3, PLCD4, PTPN20, MOBP, PPP1R3C, MYADML2, CHAD, NLRP5, THEM5, SLC34A1, F11, BLVRA, ZNF169, SET, CWF19L2, MPZL1, KLRB1, ENO2, PRPSAP1, EIF6,
LPP, POLD2, POLR2I, SLC4A7, TMOD4, ATP8B4, HEY1, TSNAXIP1, CRYGS, HORMAD2, SLC17A7, NTMT2, DACH2, KRTCAP2, SHISAL2A, ZFP28, HGF, LCN2, STRC, C4orf46, PAIP2B, MXRA5, ALX1, LOC124902694, POFUT1,
CYSRT1, TMIGD3, HTR1D, PPA2, H2BC17, ABHD3, LTC4S, LRRC26, ROBO2, ETV3, NDUFS4, SSH2, PPFIA4, ANKFY1, MAP3K1, LRRC4, PIK3IP1, SNRNP40, SOCS6, TSFM, ASXL1, FUT8, WNT3, ANXA5, IPO8,
NEIL3, UBE2E2, ZDHHC6, CSNK1G3, INPP5K, TSEN15, TNFAIP8, RPS6KB2, SYT1, C11orf58, CXXC1, POLR1H, PPP2R2A, DET1, MYO3B, SPATA32, EHHADH, CDR2, PYGB, PFKM

Decreased expression (102):
- CFD (complement factor D)
- C6orf47 (chromosome 6 open reading frame 47)
- GRM5 (glutamate metabotropic receptor 5)
- IQCN (IQ motif containing N)
- SP140L (SP140 like nuclear body protein)
- MSC (musculin)
- SH2D6 (SH2 domain containing 6)
- SERPINE3 (serpin family E member 3)
- FOXA2 (forkhead box A2)
- PCDH9 (protocadherin 9)
- NT5E (5'-nucleotidase ecto)
- TMC2 (transmembrane channel like 2)
- CHRNB3 (cholinergic receptor nicotinic beta 3 subunit)
- ALDH1A2 (aldehyde dehydrogenase 1 family member A2)
- FLI1 (Fli-1 proto-oncogene, ETS transcription factor)
- ZFP57 (ZFP57 zinc finger protein)
- SLC5A2 (solute carrier family 5 member 2)
- SPMIP2 (sperm microtubule inner protein 2)
- PLPP4 (phospholipid phosphatase 4)
- PNLIPRP2 (pancreatic lipase related protein 2 (gene/pseudogene))
- ABO (ABO, alpha 1-3-N-acetylgalactosaminyltransferase and alpha 1-3-galactosyltransferase)
- SDR16C5 (short chain dehydrogenase/reductase family 16C member 5)
- RBM44 (RNA binding motif protein 44)
- CD79B (CD79b molecule)
- ARHGAP9 (Rho GTPase activating protein 9)
- SCRG1 (stimulator of chondrogenesis 1)
- FAM3D (FAM3 metabolism regulating signaling molecule D)
- P2RY8 (P2Y receptor family member 8)
- INHBA (inhibin subunit beta A)
- OR14A16 (olfactory receptor family 14 subfamily A member 16)
- NTSR1 (neurotensin receptor 1)
- HK3 (hexokinase 3)
- CD52 (CD52 molecule)
- OPRK1 (opioid receptor kappa 1)
- PKHD1L1 (PKHD1 like 1)
- JSRP1 (junctional sarcoplasmic reticulum protein 1)
- ENTPD8 (ectonucleoside triphosphate diphosphohydrolase 8)
- SMIM17 (small integral membrane protein 17)
- COL9A2 (collagen type IX alpha 2 chain)
- LRRC19 (leucine rich repeat containing 19)
- NMNAT3 (nicotinamide nucleotide adenylyltransferase 3)
- LAP3 (leucine aminopeptidase 3)
- DDIT3 (DNA damage inducible transcript 3)
- KCNK13 (potassium two pore domain channel subfamily K member 13)
- FBXW11 (F-box and WD repeat domain containing 11)
- EXD2 (exonuclease 3'-5' domain containing 2)
- TRIM47 (tripartite motif containing 47)
- WWC3 (WWC family member 3)
- MAVS (mitochondrial antiviral signaling protein)
- FZD8 (frizzled class receptor 8)
- PARS2 (prolyl-tRNA synthetase 2, mitochondrial)
- FHIP2B (FHF complex subunit HOOK interacting protein 2B)
- IL18BP (interleukin 18 binding protein)
- TSPYL2 (TSPY like 2)
- PRIMPOL (primase and DNA directed polymerase)
- ZNF112 (zinc finger protein 112)
- TMED10 (transmembrane p24 trafficking protein 10)
- STUM (stum, mechanosensory transduction mediator homolog)
- CSPG4 (chondroitin sulfate proteoglycan 4)
- RGS22 (regulator of G protein signaling 22)
- TFAP2E (transcription factor AP-2 epsilon)
- ATXN1 (ataxin 1)
- ATPAF1 (ATP synthase mitochondrial F1 complex assembly factor 1)
- IFT70A (intraflagellar transport 70A)
- SIPA1L1 (signal induced proliferation associated 1 like 1)
- YAF2 (YY1 associated factor 2)
- POLR3B (RNA polymerase III subunit B)
- DNALI1 (dynein axonemal light intermediate chain 1)
- IGBP1 (immunoglobulin binding protein 1)
- AKT2 (AKT serine/threonine kinase 2)
- RAB20 (RAB20, member RAS oncogene family)
- EPHX4 (epoxide hydrolase 4)
- CEP19 (centrosomal protein 19)
- SLC5A11 (solute carrier family 5 member 11)
- UBR2 (ubiquitin protein ligase E3 component n-recognin 2)
- FAM162A (family with sequence similarity 162 member A)
- DCDC2 (doublecortin domain containing 2)
- CCDC194 (coiled-coil domain containing 194)
- ARSI (arylsulfatase family member I)
- GPRASP1 (G protein-coupled receptor associated sorting protein 1)
- CREG2 (cellular repressor of E1A stimulated genes 2)
- SAMD4B (sterile alpha motif domain containing 4B)
- NONO (non-POU domain containing octamer binding)
- CHST14 (carbohydrate sulfotransferase 14)
- NRBP2 (nuclear receptor binding protein 2)
- RTN4RL2 (reticulon 4 receptor like 2)
- LOXL2 (lysyl oxidase like 2)
- METTL22 (methyltransferase 22, Kin17 lysine)
- EHD1 (EH domain containing 1)
- TEFM (transcription elongation factor, mitochondrial)
- SHISA5 (shisa family member 5)
- TMEM169 (transmembrane protein 169)
- PPIP5K1 (diphosphoinositol pentakisphosphate kinase 1)
- TEX2 (testis expressed 2)
- FTCDNL1 (formiminotransferase cyclodeaminase N-terminal like)
- PROK2 (prokineticin 2)
- ECT2 (epithelial cell transforming 2)
- CEP78 (centrosomal protein 78)
- KIF6 (kinesin family member 6)
- HIRIP3 (HIRA interacting protein 3)
- EMC3 (ER membrane protein complex subunit 3)
- MT1H (metallothionein 1H)
